# BRD-K12184916_NVP-BEZ235_BT20_24_h_0.04_um

Organism: Homo sapiens
Source: Harmonizome dataset LINCS L1000 CMAP Signatures of Differentially Expressed Genes for Small Molecules
Set type: small molecule perturbation
Association: gene-small molecule associations by differential expression of gene following small molecule perturbation
Measurement: gene expression by L1000 assay

Increased expression (71):
1060P11.3, ABHD4, AHR, AKAP13, BACE2, CCN1, CD55, CDK19, CDKN1B, CDKN1C, CELF2, CHI3L1, CLEC2B, COL6A3, COLEC12, CST1, CXCL14, CYP4B1, CYTH1, DNAJB2, DPYSL3, DST, DUSP1, ERBB3, EVI2A,
FOXN3, GABARAPL2, GADD45B, GLUL, GPNMB, H4C11, HMOX1, HOPX, IGF2BP3, IGFBP7, IRS2, ITPKB, KLHL24, MAFB, MAFF, MAN2B1, MOXD1, MTSS1, MXI1, MYH11, MYLK, NAV2, NBR1, NEDD4L, PAWR,
PLEKHA5, PPBP, RAMP1, RB1CC1, RELB, SAT1, SELENOP, SFRP1, SGK1, SOX4, SPOCK1, SRPX, SYNJ2, TPP1, TRBC1, TSPAN4, VAT1, YPEL5, ZHX2, ZNF91, ZSCAN18

Decreased expression (54):
- AKR1C3 (aldo-keto reductase family 1 member C3)
- ATP1B1 (ATPase Na+/K+ transporting subunit beta 1)
- CASK (calcium/calmodulin dependent serine protein kinase)
- CCT2 (chaperonin containing TCP1 subunit 2)
- CDC6 (cell division cycle 6)
- CENPU (centromere protein U)
- CKS1B (CDC28 protein kinase regulatory subunit 1B)
- CRLF1 (cytokine receptor like factor 1)
- CSE1L (chromosome segregation 1 like)
- DNM1L (dynamin 1L)
- ENO1 (enolase 1)
- FADS1 (fatty acid desaturase 1)
- FEN1 (flap structure-specific endonuclease 1)
- GALNT1 (polypeptide N-acetylgalactosaminyltransferase 1)
- GPI (glucose-6-phosphate isomerase)
- GSTM3 (glutathione S-transferase mu 3)
- HOXB6 (homeobox B6)
- HPRT1 (hypoxanthine phosphoribosyltransferase 1)
- HSP90AB1 (heat shock protein 90 alpha family class B member 1)
- HSPA8 (heat shock protein family A (Hsp70) member 8)
- HSPD1 (heat shock protein family D (Hsp60) member 1)
- IARS1 (isoleucyl-tRNA synthetase 1)
- KDELR3 (KDEL endoplasmic reticulum protein retention receptor 3)
- LIMCH1 (LIM and calponin homology domains 1)
- MCM10 (minichromosome maintenance 10 replication initiation factor)
- MCM2 (minichromosome maintenance complex component 2)
- MCM3 (minichromosome maintenance complex component 3)
- MCM6 (minichromosome maintenance complex component 6)
- MYBL2 (MYB proto-oncogene like 2)
- MYCBP (MYC binding protein)
- NME1 (NME/NM23 nucleoside diphosphate kinase 1)
- NME4 (NME/NM23 nucleoside diphosphate kinase 4)
- PCLAF (PCNA clamp associated factor)
- PCNA (proliferating cell nuclear antigen)
- PDXK (pyridoxal kinase)
- PGAM1 (phosphoglycerate mutase 1)
- PGK1 (phosphoglycerate kinase 1)
- PLOD2 (procollagen-lysine,2-oxoglutarate 5-dioxygenase 2)
- PON2 (paraoxonase 2)
- PRDX2 (peroxiredoxin 2)
- PRKAR2B (protein kinase cAMP-dependent type II regulatory subunit beta)
- RAI14 (retinoic acid induced 14)
- RAN (RAN, member RAS oncogene family)
- RANBP1 (RAN binding protein 1)
- RFC4 (replication factor C subunit 4)
- SCGB2A2 (secretoglobin family 2A member 2)
- SFN (stratifin)
- SKP2 (S-phase kinase associated protein 2)
- SLPI (secretory leukocyte peptidase inhibitor)
- TFRC (transferrin receptor)
- TK1 (thymidine kinase 1)
- TLCD3A (TLC domain containing 3A)
- TUBG1 (tubulin gamma 1)
- TYMS (thymidylate synthetase)
